CPC006 HA1E 6H-tw 37-10.0
Homo sapiens, Enrichr library LINCS L1000 Chem Pert

Set type: genes differentially expressed after treatment with a drug or compound
Resource: https://clue.io/

Up-regulated or higher (47):
AASS, ABCA4, ACAT2, ADH5, APC2, APOA1, ATG9A, BIRC2, BMP7, C19orf53, CACNA1G, CAPZA2, CEP76, CPD, CPNE6, CREB3L1, DNAI2, DNAJA2, EPS8, ERAL1, ETAA1, FAIM, FLJ42627, FOXG1, GADD45B,
GRN, GTF2H3, IFT122, ITGB3, KIR2DS5, KIR3DL1, LARP1, MAP1A, MBNL2, MROH9, MVB12B, NKAPD1, NUDT7, PAX4, PHKA1, PLCE1, PMP22, PNLIPRP2, STIMATE, TANK, USP15, ZXDB

Down-regulated or lower (30):
- AMDHD2 (amidohydrolase domain containing 2)
- ANKRD36BP2 (ankyrin repeat domain 36B pseudogene 2)
- ANXA2P1 (annexin A2 pseudogene 1)
- ASB1 (ankyrin repeat and SOCS box containing 1)
- ATP5MJ (ATP synthase membrane subunit j)
- ATXN1 (ataxin 1)
- BCAT2 (branched chain amino acid transaminase 2)
- CCL17 (C-C motif chemokine ligand 17)
- CFLAR (CASP8 and FADD like apoptosis regulator)
- CXCR1 (C-X-C motif chemokine receptor 1)
- EGFR (epidermal growth factor receptor)
- ELMO1 (engulfment and cell motility 1)
- FDFT1 (farnesyl-diphosphate farnesyltransferase 1)
- GP2 (glycoprotein 2)
- HROB (homologous recombination factor with OB-fold)
- MYL9 (myosin light chain 9)
- NALF2 (NALCN channel auxiliary factor 2)
- NENF (neudesin neurotrophic factor)
- NOS2 (nitric oxide synthase 2)
- NPAS2 (neuronal PAS domain protein 2)
- NUS1P3 (NUS1 pseudogene 3)
- OXA1L (OXA1L mitochondrial inner membrane insertase)
- PPP1R13L (protein phosphatase 1 regulatory subunit 13 like)
- PPWD1 (peptidylprolyl isomerase domain and WD repeat containing 1)
- PRUNE1 (prune exopolyphosphatase 1)
- PSMD9 (proteasome 26S subunit, non-ATPase 9)
- PTPN1 (protein tyrosine phosphatase non-receptor type 1)
- RECK (reversion inducing cysteine rich protein with kazal motifs)
- RPN1 (ribophorin I)
- TP53BP1 (tumor protein p53 binding protein 1)
